Organism: Homo sapiens
Source: Enrichr library LINCS L1000 Chem Pert
Set type: genes differentially expressed after treatment with a drug or compound
Resource: https://clue.io/

Up-regulated or higher (94):
DUSP5, VAPB, CASP10, HYMAI, PWP1, GALNT2, FUT1, KXD1, ATXN2L, REG1CP, C11orf71, CCR9, HOMER2, AK2, GGT1, GPR107, ELAC2, CENPF, CENPS, PREPL, BAP1, ATP11A, GALNS, SYK, HYOU1,
XPO7, XYLB, RAB3GAP2, ATAD3A, RFNG, MAP2K5, ATPAF2, HIGD1B, GZMA, TCF12, GABRB3, ERBIN, DYRK1B, CHD8, KDM4A, DNAAF2, APOO, ALDH7A1, ANKRA2, CLN8, ARHGEF3, CAPN10, AMDHD2, DHPS, DDX28,
CCL25, ABLIM1, DUSP3, FRY, UTP14A, CERS4, BMP15, AP2S1, JUN, HNF4G, P4HTM, GRIN2A, TMEM143, PHGDH, TAF4, JPT2, BATF, SH3BP5, FOXG1, ART1, EGF, GNAL, CCDC59, PDIA3, RFC2,
LPCAT4, BTN2A2, CIAO3, IVNS1ABP, HSF1, HTR5A, DSG2, PRCP, ZNF287, DNALI1, HNRNPA3, NOX4, G3BP1, POLR1C, ATP5F1C, SORBS3, OGFOD3, AIRIM, HLF

Down-regulated or lower (119):
PCM1 BIRC2 ACTL8 ATP5PD EPB41L2 ZNF839 ZNHIT2 ERGIC3 AK2 FAM50A STX4 ABCF2 RPL18 B3GALT1 GPRASP3 ATP8B2 ABHD5 OXCT1 DIO3 BMAL1 ELK4 ACTL7A GNL3L APEX1 FBXO11
CDT1 CUEDC1 ZNF79 DCK CD36 EGFR ZNF783 RPAP1 MYO10 CYP2W1 FRMPD4 DSP H2BC8 COX7A2 CREM GOSR1 CLOCK KCNJ12 ZNHIT3 PXN CASP10 LCOR CD55 ZNHIT6 PMAIP1
NOC2L CDKN2D DICER1 ZPBP ARFGEF1 PUF60 CRY2 GDPD5 ZYX STXBP2 COL4A3 ASF1A CBLB ZNHIT1 BAD ABCC8 GABRR2 ZRSR2 ZSCAN5A CD68 ZSCAN16 AKTIP KCND3 AP3S2 C1RL
SPINK2 ZSCAN2 CASKIN2 ZSWIM1 ZZEF1 CHD3 ITIH4 EGR1 DAXX AKAP13 CEP135 FOXD2 COPB2 NAV2 ADH5 BTF3 MELK GRID2 AGO1 PRY ACTL7B ZSCAN12 DDAH1 UTP25 CSF1
CSNK1G1 COX7B YKT6 ZNF787 CAMK2B KAT7 HEPH ARAP2 ITSN1 METTL4 BNC2 KPLCE CRYBB1 GPD2 AKT1 CPNE6 CIZ1 DNAJB4 LOC100170939

Set: CPC006 HCC515 24H-BRD-A36630025-0.35
